# Cabozantinib (S-malate)_HOP62

Organism: Homo sapiens
Source: Harmonizome dataset Tahoe Therapeutics Tahoe 100M Perturbation Atlas
Set type: drug perturbation
Association: gene-drug perturbation associations by differential expression of gene following drug perturbation
Measurement: gene expression by RNA-seq

Cabozantinib (S-malate) perturbation in HOP62 cell line (Tahoe Therapeutics)

Increased expression (100):
SERPINE1 SMAD3 TRIO PLEC NAV2 MYH9 DCBLD2 FNDC3B SEPTIN9 AXL OGA VEGFA RNF145 ANKRD28 RPS6 CRIM1 ACTN4 SHB RERE TNS1 MLPH RNF149 HIVEP2 ZNF292 PPARD
EEF1A1 PTPRM NDUFV2 LUC7L3 HELZ MPRIP NECTIN2 CEP250 ZNF148 IQGAP3 POLR2A PLEKHA2 PRELID2 GPRC5A PCMTD1 SUPT5H CEP192 YEATS2 B2M RPL23 PTPN14 PFKFB3 HNRNPA1 BACE2 RB1CC1
RNF220 NCOR2 RNF24 TIMP2 YTHDC1 SREBF2 RPS12 TPM3 FOXO3 UACA DNMBP CD109 NUP58 ELF2 MIDEAS PHC3 GRAMD1B FLNB AFF1 AKAP13 DSCAM AGRN TNRC6A PRKCSH SLC6A6
EIF1 MED13L RPL11 ATXN1 KDM4C MIS18BP1 TGFB2 PDGFRB WWTR1 LOC112694756 SETD5 TAF15 CDK19 COL6A2 WAC RBM33 AKAP10 GOLGA4 SPRED1 GNPDA1 NEK7 ZNF638 HLA-B PCBP2 TENT4A

Decreased expression (100):
- FN1 (fibronectin 1)
- VIM (vimentin)
- CXCL8 (C-X-C motif chemokine ligand 8)
- HSPA5 (heat shock protein family A (Hsp70) member 5)
- CDH13 (cadherin 13)
- HSP90B1 (heat shock protein 90 beta family member 1)
- IGF2 (insulin like growth factor 2)
- HMGA2 (high mobility group AT-hook 2)
- ASPH (aspartate beta-hydroxylase)
- GAPDH (glyceraldehyde-3-phosphate dehydrogenase)
- EGR1 (early growth response 1)
- RAI14 (retinoic acid induced 14)
- CCND1 (cyclin D1)
- ERRFI1 (ERBB receptor feedback inhibitor 1)
- LOX (lysyl oxidase)
- CALM1 (calmodulin 1)
- KCNMA1 (potassium calcium-activated channel subfamily M alpha 1)
- COL5A1 (collagen type V alpha 1 chain)
- STC1 (stanniocalcin 1)
- EXT1 (exostosin glycosyltransferase 1)
- ENO1 (enolase 1)
- DST (dystonin)
- CANX (calnexin)
- NDRG1 (N-myc downstream regulated 1)
- NALF1 (NALCN channel auxiliary factor 1)
- APBB2 (amyloid beta precursor protein binding family B member 2)
- FMN1 (formin 1)
- RRBP1 (ribosome binding protein 1)
- IL1B (interleukin 1 beta)
- ACTG1 (actin gamma 1)
- GLIS3 (GLIS family zinc finger 3)
- LAMB3 (laminin subunit beta 3)
- ANXA2 (annexin A2)
- MYL12A (myosin light chain 12A)
- INHBA (inhibin subunit beta A)
- MAML3 (mastermind like transcriptional coactivator 3)
- LDHA (lactate dehydrogenase A)
- CALU (calumenin)
- COL1A1 (collagen type I alpha 1 chain)
- CLMP (CXADR like cell adhesion molecule)
- ADAMTS6 (ADAM metallopeptidase with thrombospondin type 1 motif 6)
- ZFAND3 (zinc finger AN1-type containing 3)
- CAVIN1 (caveolae associated protein 1)
- BCAT1 (branched chain amino acid transaminase 1)
- SIPA1L3 (signal induced proliferation associated 1 like 3)
- TENM2 (teneurin transmembrane protein 2)
- IER3 (immediate early response 3)
- TMSB10 (thymosin beta 10)
- ADARB1 (adenosine deaminase RNA specific B1)
- AHNAK (AHNAK nucleoprotein)
- IL1RAPL1 (interleukin 1 receptor accessory protein like 1)
- SUPT3H (SPT3 homolog, SAGA and STAGA complex component)
- TANC2 (tetratricopeptide repeat, ankyrin repeat and coiled-coil containing 2)
- HDLBP (high density lipoprotein binding protein)
- DIAPH2 (diaphanous related formin 2)
- TNNC1 (troponin C1, slow skeletal and cardiac type)
- UBE2E2 (ubiquitin conjugating enzyme E2 E2)
- SEC24D (SEC24 homolog D, COPII component)
- SEC31A (SEC31 homolog A, COPII component)
- BRIP1 (BRCA1 interacting DNA helicase 1)
- MORF4L2 (mortality factor 4 like 2)
- FOSB (FosB proto-oncogene, AP-1 transcription factor subunit)
- IGFBP3 (insulin like growth factor binding protein 3)
- RFX8 (regulatory factor X8)
- MAP1B (microtubule associated protein 1B)
- PTMA (prothymosin alpha)
- SPARC (secreted protein acidic and cysteine rich)
- PGK1 (phosphoglycerate kinase 1)
- NGLY1 (N-glycanase 1)
- NAV3 (neuron navigator 3)
- COL6A3 (collagen type VI alpha 3 chain)
- BTG1 (BTG anti-proliferation factor 1)
- ALDH1A3 (aldehyde dehydrogenase 1 family member A3)
- TPM4 (tropomyosin 4)
- P4HA2 (prolyl 4-hydroxylase subunit alpha 2)
- RBMS3 (RNA binding motif single stranded interacting protein 3)
- ZMYND8 (zinc finger MYND-type containing 8)
- DDX5 (DEAD-box helicase 5)
- TMEM263 (transmembrane protein 263)
- MYO10 (myosin X)
- S100A10 (S100 calcium binding protein A10)
- LAMC1 (laminin subunit gamma 1)
- ZBTB20 (zinc finger and BTB domain containing 20)
- ELL2 (elongation factor for RNA polymerase II 2)
- TLN1 (talin 1)
- VDAC1 (voltage dependent anion channel 1)
- NAMPT (nicotinamide phosphoribosyltransferase)
- ITGB1 (integrin subunit beta 1)
- THBS2 (thrombospondin 2)
- RAB2A (RAB2A, member RAS oncogene family)
- CD44 (CD44 molecule (IN blood group))
- SAMD3 (sterile alpha motif domain containing 3)
- P4HA1 (prolyl 4-hydroxylase subunit alpha 1)
- ARPC2 (actin related protein 2/3 complex subunit 2)
- BZW1 (basic leucine zipper and W2 domains 1)
- CALR (calreticulin)
- HIPK2 (homeodomain interacting protein kinase 2)
- PHLDA1 (pleckstrin homology like domain family A member 1)
- KLF12 (KLF transcription factor 12)
- MAP4 (microtubule associated protein 4)
